Organism: Homo sapiens
Source: Enrichr library LINCS L1000 Chem Pert
Set type: genes differentially expressed after treatment with a drug or compound
Resource: https://clue.io/

Up-regulated or higher (43):
CDK1, AZI2, HLA-DPA1, FCER1G, CDKN2D, NPRL3, LINC00588, BNIP3L, CEACAM1, AP3S2, PLS1, APOE, MYCBP, EVA1B, ABCC6, IKBKB, EIF4E2, KYAT3, CREBBP, BZW2, BABAM2, GPATCH8, DYNC1LI2, SLC39A4, AKT1,
GREM2, C2orf72, FEZ2, RETREG2, H4C4, DLK2, ALDH3B1, CAPNS1, CD84, ADGRB3, GATA3, ACO2, CRB1, EIF1AX, PRKACA, CCL5, FOXG1, C9

Down-regulated or lower (60):
- ACTG1 (actin gamma 1)
- ADAMTS8 (ADAM metallopeptidase with thrombospondin type 1 motif 8)
- ANK2 (ankyrin 2)
- APMAP (adipocyte plasma membrane associated protein)
- ARHGAP19 (Rho GTPase activating protein 19)
- ARHGEF18 (Rho/Rac guanine nucleotide exchange factor 18)
- ATF1 (activating transcription factor 1)
- ATP2B1 (ATPase plasma membrane Ca2+ transporting 1)
- BAHCC1 (BAH domain and coiled-coil containing 1)
- BNIP3 (BCL2 interacting protein 3)
- CA5BP1 (carbonic anhydrase 5B pseudogene 1)
- COCH (cochlin)
- COPZ1 (coat protein complex I subunit zeta 1)
- DLEC1 (DLEC1 cilia and flagella associated protein)
- DTX2 (deltex E3 ubiquitin ligase 2)
- DZIP1 (DAZ interacting zinc finger protein 1)
- ERBIN (erbb2 interacting protein)
- FYN (FYN proto-oncogene, Src family tyrosine kinase)
- GABPB1 (GA binding protein transcription factor subunit beta 1)
- HTR5A (5-hydroxytryptamine receptor 5A)
- IBTK (inhibitor of Bruton tyrosine kinase)
- ID3 (inhibitor of DNA binding 3)
- IGFALS (insulin like growth factor binding protein acid labile subunit)
- IL22RA1 (interleukin 22 receptor subunit alpha 1)
- IMPDH1 (inosine monophosphate dehydrogenase 1)
- INPP5D (inositol polyphosphate-5-phosphatase D)
- ITGA8 (integrin subunit alpha 8)
- KCNMA1 (potassium calcium-activated channel subfamily M alpha 1)
- KDM4A (lysine demethylase 4A)
- KLK13 (kallikrein related peptidase 13)
- KRT16 (keratin 16)
- KRT31 (keratin 31)
- LAMP2 (lysosome associated membrane protein 2)
- MPZL1 (myelin protein zero like 1)
- NOS2 (nitric oxide synthase 2)
- NOX4 (NADPH oxidase 4)
- NPAS2 (neuronal PAS domain protein 2)
- NPM1 (nucleophosmin 1)
- OGT (O-linked N-acetylglucosamine (GlcNAc) transferase)
- P2RY14 (purinergic receptor P2Y14)
- PATJ (PATJ crumbs cell polarity complex component)
- PKLR (pyruvate kinase L/R)
- POU3F2 (POU class 3 homeobox 2)
- PPAN (peter pan homolog)
- PPP2R3B (protein phosphatase 2 regulatory subunit B''beta)
- PRDM5 (PR/SET domain 5)
- PRKCI (protein kinase C iota)
- PYGO1 (pygopus family PHD finger 1)
- RBCK1 (RANBP2-type and C3HC4-type zinc finger containing 1)
- REEP4 (receptor accessory protein 4)
- RENBP (renin binding protein)
- RPA1 (replication protein A1)
- TAF4 (TATA-box binding protein associated factor 4)
- TBC1D1 (TBC1 domain family member 1)
- TGM2 (transglutaminase 2)
- TM9SF2 (transmembrane 9 superfamily member 2)
- YIPF1 (Yip1 domain family member 1)
- ZNF329 (zinc finger protein 329)
- ZNF395 (zinc finger protein 395)
- ZNF492 (zinc finger protein 492)

Gene list: CPC013 VCAP 24H-BRD-K98714523-10.0
